ARGHDIB siRNA 48 hrs GSE53668 mcf7:282
Homo sapiens, Enrichr library MCF7 Perturbations from GEO

Study: GSE53668
Set type: genes differentially expressed in MCF7 cells after a perturbation
Resource: http://www.ncbi.nlm.nih.gov/geo/

Up-regulated or higher (266):
ATP6V1F, RRM2, AMIGO2, MELK, EGR1, UBB, SPCS2P4, RACGAP1, MT-ND3, RPIA, ZNF367, MIR21, RCN2, PSMG2, SERPINH1, RUMY4, TUBA1B, H2AZ1, STARD3NL, PTMAP5, RRAGA, TMSB4X, POP5, SRRM1, RPS3A,
ADNP, RMI2, SNRPG, ATP6V0E1, HMGN1, CHCHD2, RPL24, TYMS, SLC19A2, EEF1A1, CHSY1, TMEM106C, MRPS23, SELENOS, PCBP1, TPX2, DDX39A, OIP5, PSMB5, SNHG8, PPP1R3D, RABGAP1, COX7A2, MGME1, FBL,
TBCA, SUPT16H, HNRNPA3, NHP2, UBE2T, SMNDC1, PCLAF, C17orf58, RPS4X, SAPCD2, PRPF8, SRP9, CCT3, OXA1L, ANXA5, SPCS1, PEX11B, PRR11, GFRA1, DNMT1, ZNG1A, FKBP9, NFKBIA, TUBB, RAD21,
MORF4L1, SNRPD2, RPS26, HDAC1, TMEM150C, CDK1, KPNA2, PCNA, TUBD1, PTTG1, HPRT1, LAPTM4A, CDK2AP1, CERS2, NXT1, WDR83OS, ATXN7L3B, RPL8, UBA52, MYO5C, PRC1, GINM1, UHRF1, SDE2, TRAPPC4,
UBL5, TMEM14A, CCNA2, SGK3, BAG3, ATIC, TOMM6, KPNB1, MT-CO1, TRMT5, VBP1, TFF1, MORF4, TM2D3, RPS15A, H2BC12, RPL41, RPS16, HNRNPC, HMGB2, MT-CO2, HMGN2, ZWINT, TRIP13, PFN2,
BUB1B, CKS1B, WDR82, NCAPG2, RBBP7, RCC2, LAMTOR4, CYFIP1, THOC3, DENND6A, GABARAPL2, PTMA, GSTO1, UBR7, MRFAP1L1, EIF4G1, AMOTL2, PRMT6, STRA13, ADI1, TMEM14B, NORAD, RPLP0P6, ARPC3, HSPE1,
TMEM138, SURF1, RPL32, RPS27A, ANP32B, ASF1B, RPL30, DKK1, TXNIP, TRA2B, CS, EEF1A1P9, CKS2, PPCS, TPT1, APEX1, NRAS, HARS1, ERP29, NICOL1, FTH1P5, HSBP1, H3P6, PKIB, FTH1,
DUT, CA12, RPA3, MTHFD1, MIR1244-3, UNG, ATAD2, NDUFS5, DCAF7, RPS20, GGCT, NTAQ1, PNPT1, POLR3K, CYB561, MT-ND4, PTGES3, PLEKHB2, CFAP20, PPP3CA, C2orf69, NME1-NME2, SSNA1, AURKA, ALYREF,
SERPINA3, RPS25, CDK4, FEN1, TOMM7, BANF1, POM121C, RPL23A, FAM162A, MORF4L2, CDC25B, LMNB1, TRMT112, SNRNP25, IMP3, RPS18, TBC1D9, NUP107, SACK1D, CDC123, RAD23B, H3-3B, GET1, HSP90AB1, TOP2A,
PA2G4, MCM3, ARL6IP1, GNG5, TBPL1, HNRNPA1L2, SET, TPBG, LASP1, EVL, CDC20, RAN, UBE2C, WDR54, NUP37, ARF5, PFN1, TMEM243, SNHG1, YWHAG, WAC-AS1, KIF20A, GNAS, MT-ATP6, DCAF6,
CIAO2A, GINS1, DDOST, NUCKS1, CAMLG, RFC4, EEF2, ALDH9A1, PDRG1, PAPSS2, TM9SF3, ATP6V1A, RPL39, PHF13, CBX1, PSMD10

Down-regulated or lower (334):
ABRACL, ACTB, ACTL6A, ACTN1, ACTR3, ADAM9, AKR1C1, AKR1C2, ANAPC13, ANXA2, ANXA3, ARF1, ARL6IP5, ARPC1A, ARPC1B, ARPP19, ARRDC3, ASAH1, ASNSD1, ASS1, ATF4, ATOSA, ATP1B1, ATP2B1, ATP5MG,
ATP5PB, ATP5PF, ATP6AP1, ATP6V1G1, AUP1, B3GALNT1, BAMBI, BLOC1S2, BMI1, BOLA2, BOLA3, BZW1, BZW2, C19orf33, C19orf53, CAP1, CAPZA1, CAPZA2, CAPZB, CAV1, CBX3, CCDC59, CCNC, CCND1, CCNI,
CCT2, CD24, CDC37, CDKN1A, CEBPB, CEBPZ, CEP55, CETN2, CFL1, CHMP2B, CIAO2B, CLIC3, COX5B, COX6B1, CPNE3, CYC1, DCPH1, DDIT4, DDX1, DDX21, DDX3X, DEK, DNAJC15, DNAJC9, DSTN,
DUSP4, DYNC2I2, DYNLL1, DYNLT3, EBPL, EEF1B2, EIF3B, EIF3CL, EIF3E, EIF3H, EIF5, ELOB, EMC2, EPCAM, ERH, ERRFI1, ETF1, ETFA, FAM32A, FHL2, FMR1, FUBP3, FUCA2, FXYD3, GALNT4,
GALNT7, GARS1, GDF15, GDI2, GHITM, GLUL, GNAI3, GNB2, GNG10, GOLGA5, GPD2, GPN1, GPRC5A, GSKIP, GSPT1, GTF2IP1, H2AC18, H4C3, HEBP2, HIF1A, HNRNPF, HSP90AA1, HSPA1A, HSPA1B, HSPB1,
ID1, ID2, ID3, IER3, IFRD1, IRF2BPL, ISCU, ISG15, ISOC1, ITGAV, ITGB1, JTB, JUND, JUP, KIAA0894, KIF5B, KLF4, KRT8, KRT80, KTN1, LAPTM4B, LGALS1, LITAF, LOC100506847, LOXL1,
LRATD2, LYPLA1, MAL2, MAP1LC3B, MAPK6, MARVELD2, METTL5, MICU2, MIF, MKNK2, MMADHC, MRPL32, MRPL33, MSMO1, MT-ND6, MT2A, MYC, MYL12A, MYO1B, MYOF, NAA50, NACA, NAE1, NBPF9, NDUFA1,
NDUFA12, NDUFB9, NET1, NGRN, NMD3, NOL11, NOTCH2NLA, NPTN, NRIP1, NSA2, NTAN1, NUCLEOLIN, OAZ1, ODC1, PERP, PFDN4, PHACTR2, PMEPA1, PNRC1, POMP, PPA1, PPIC, PPP1CC, PRSS23, PSMA4,
PSMC3, PSMC5, PSMC6, PTP4A1, PTP4A2, PTTG1IP, RAB1A, RAB31, RAB5A, RAB5IF, RASEF, RBBP8, RHOD, RINT1, RND3, RNF11, RPE, RPL11, RPL18AP3, RPL22L1, RPL26, RPL28, RPL34, RPL35, RPL36,
RPLP0, RPN1, RPN2, RPS12, RPS15, RPS17, RPS2, RPS27L, RPS5, RPS6KB1, RPS8, RRN3, RSL24D1, RTRAF, S100A10, S100A11, S100P, SAT1, SCD, SCYL2, SDCBP, SDF4, SEC13, SEC23B, SEC61B,
SELENOF, SEM1, SEMA3C, SERINC1, SFN, SLC25A6, SLC3A2, SLC7A5, SLIRP, SMDT1, SNHG16, SRSF7, SSR4, STAG2, STARD7, STIP1, STK39, STRAP, SUCLA2, SUCO, SULF2, SUMO2, SYPL1, SYTL2, SYTL5,
TAB2, TAGLN2, TALDO1, TATDN1, TFRC, TGFBI, THAP12, THOC7, TIGAR, TIMCC, TIMP3, TIPARP, TJP1, TM2D2, TMED2, TMEM123, TMEM126A, TMEM147, TMEM64, TMX1, TNFRSF12A, TOB1, TOP2B, TP53INP1, TPD52,
TPD52L1, TPM4, TPRKB, TRAPPC5, TRIM16, TSPAN13, TST, TTC3, TUBA1A, TUBB3, TUBB6, TUFT1, TXNDC12, TXNL4A, UBA2, UBE2E1, UBE2Q2, UBE4A, UBL3, UQCR11, UQCRB, UQCRH, UQCRQ, USP32P2, VAMP3,
WAC, WWP1, XBP1, YPEL5, YWHAZ, ZC3H15, ZFAND1, ZFAND2A, ZNF217
